Organism: Homo sapiens
Source: Harmonizome dataset LINCS L1000 CMAP CRISPR Knockout Consensus Signatures
Set type: gene perturbation
Association: gene-gene associations by differential expression of gene A following perturbation of gene B
Measurement: gene expression by L1000 assay

Increased expression (250):
FABP4, PLN, TFPI, RARRES1, CHRDL1, CXCL12, SPARCL1, NR2F2, ALDH1A1, SERPINF1, GNA11, ADH1B, CSRP3, CHN2, TIMM17B, SFRP1, IGFBP5, PBX1, OLFM4, NDN, FHL1, SPARC, ALDH1A2, CPVL, S100P,
MARCKS, DPYSL3, CLIC2, HS2ST1, ADIRF, SRPX, GET1, DNAJA3, C1S, DLK1, CNN3, THYN1, HBB, CD36, FGF13, PLSCR4, GAS1, CETN2, LYZ, SORBS1, IGF1, POLE2, IL33, TBX3, SELENOP,
PLA2G2A, CFD, PRKD3, P2RY14, PLAT, ITGB3BP, SLC16A1, LYVE1, TCN1, TMEM106B, NUP37, FKBP1B, FRZB, RPA3, NPY, PRPS2, COMMD8, MAD2L1, BMI1, SPOCK1, LMO2, ENPP2, LANCL1, PRDX2, HEPH,
ZBTB18, PDE2A, LGALS13, PDLIM3, PTGIS, MAF, FSTL1, SEC23A, SYT1, C7, DPYD, PRIM1, NIPSNAP2, METRN, MGP, DES, NTS, C1R, MAGEA3, CCL19, MS4A4A, MYH11, PLPP1, SLC24A3, CPA3,
COPS4, TSPAN7, CCNF, MMP12, LXN, AQP1, HAT1, TFF3, PLTP, COL15A1, AZF1, TBL1XR1, DCN, DIXDC1, RANBP1, ADAMDEC1, LMOD1, NR2F1, DLGAP5, CALD1, RNASE1, CCL21, RBM3, SSX2IP, CCDC47,
AKAP7, PTTG1, EFNB2, FZD6, TMX1, DUT, LAMC1, ADGRG6, ESD, HLA-DRA, CHPT1, PPA2, PPP3CA, MMRN1, APOD, AKR7A2, GNG11, VBP1, A2M, GZMA, FABP1, LUM, MAGED1, NRN1, FBLN1,
AKT3, REV3L, PPP2R3C, ACSL5, DMBT1, TXNIP, XK, SRGN, ALCAM, DEFA6, FBN1, CEP170, CD200, SAP30, NFIB, TSPYL5, VCAM1, SMC1A, CNN1, HEY1, DCXR, STOM, TFF1, FOXF1, NHS,
UQCR10, PKIA, RAD23B, COX7B, PNMA1, PTCH1, NUCKS1, MRTFB, SLC37A4, PUDP, ARHGAP6, LSM5, KIF20A, HADHA, CNIH1, GLB1L2, ZCCHC14, CSE1L, TOX3, SLC26A2, CD93, GNG10, TMEM50B, EMCN, HMGB2,
PTPRN2, HOXC6, FUBP1, LBR, USP1, HHEX, ACKR1, CCNB1, RBBP4, ELOVL6, RBBP7, CBX7, TMEM158, TGFBR2, ABHD10, HLTF, GLUD1, SKIC8, ROBO1, CDC7, PDGFRL, RUFY3, CHN1, CDKN3, CCNA2,
UFL1, NEK2, MGST2, H1-0, REG3A, ADCY3, TPPP3, STEAP1, ATF1, GIMAP6, AMH, LRRC40, F13A1, LZTFL1, TSNAX, MRPL40, PRDX4, CTNNAL1, NID1, RCN2, CPOX, ACTG2, PAN2, DRC9, C2CD5

Decreased expression (250):
HSPA1A, CA12, MVP, CTSD, CDKN1A, ASS1, S100A11, DSP, SLPI, KLF6, AUTS2, CLTB, LCN2, FTH1, MGLL, CHAC1, CHI3L1, SPRED2, ZMAT3, TACSTD2, PHLDA2, SLC38A1, TLN1, PDZK1IP1, CLIP2,
CNPY3, SSBP2, GADD45A, IPO13, STC2, ZIC1, KDM5D, CSK, PTK2B, IL32, AAMDC, IER5, RRS1, SH3BGRL3, KRT7, HTRA1, SHB, WARS1, PLAUR, HMOX1, TRIP6, KRT16, LAMB3, EPS8L2, DDX3Y,
TP53I3, CD37, RAB11FIP1, RFTN1, POLDIP2, TUBA4A, TRAPPC6A, AZGP1, AMOTL2, PIK3CD, SLC2A6, ADO, KRT14, LGALS3BP, UCP2, FOXD1, CDA, FGFR1, ABLIM1, AHNAK2, EIF1AY, SQSTM1, ZYX, DNAJB2, HSPA6,
MYC, KLK11, GAB2, RGS3, HOMER3, TFRC, AQP3, SPOCK2, TNFRSF12A, SERPINB2, FBP1, FLRT3, KLK5, TM4SF1, BCL3, MICAL1, MYH9, NVL, ITGA3, FBN2, PERP, CCND3, SEL1L3, INHBA, GPRC5A,
OSBPL3, MAST4, CAPG, STK38, ACTN4, TIMM22, ADGRE5, PTPRE, UPP1, IFNAR1, AICDA, SLC67A1, TUFT1, PXDN, RUNX3, TGFB1, S100A2, PGGHG, ANXA9, CLNS1A, DHRS2, ABHD4, PIEZO1, AGRN, TNIP1,
KLK10, HSPB8, PFKP, ABCC3, TCIRG1, LYPD3, COL9A2, PLAAT3, CRYAB, TGFA, CCL20, EIF6, CRCT1, ARHGEF18, RHOD, SLC12A7, NDRG1, TP53, MINK1, RHBDF1, ANGPTL4, PPP1R13L, IGLL1, FOSL1, RETREG1,
SLC7A5, PECR, NRG1, ARL4C, MYBL1, CST6, PLOD3, SCNN1A, NPEPL1, PPDPF, DDX21, COXFA4L2, SLC34A2, SORL1, CD55, TRIM16, AURKB, PIEZO2, SFN, HPCAL1, MLPH, FNDC3B, CYB5A, LYPD1, H2BC5,
ITGAM, VNN1, ALDH3B2, TNFRSF1A, PBX3, FZD2, BLNK, CTNND1, CD9, CTSA, NECTIN2, FOSL2, ITPKB, AMDHD2, ENAH, AOC1, IGF2R, LSP1, ALDH3B1, ANXA11, NUCB1, EPHA2, MYOF, MAGEA4, KRT1,
ERBB3, SDC4, MYO10, CPSF4, PKM, SUPT5H, CALR, LSR, LAT2, EZR, BCAT2, CBS, TXNRD1, ZFP36, INAVA, CRABP2, SWAP70, VEGFA, PON3, DEFB1, BMP2, CTSZ, PSMF1, MYO1B, TALDO1,
INHBB, STK10, AMIGO2, TRIO, FXYD5, EPS8L1, KCNK12, NELL2, RBCK1, MET, ATF3, CLIC3, RGCC, TCTA, ALDH2, HLA-DQA1, RHCG, RND3, CXCL8, OLFML2A, H2AC6, PXN, TIMP2, ELF3, UCHL1

Gene set: ESAM
Link: https://ncbi.nlm.nih.gov/gene/90952
